Set: LJP005 A549 24H-radicicol-3.33
Species: Homo sapiens
Database: Enrichr library LINCS L1000 Chem Pert
Set type: genes differentially expressed after treatment with a drug or compound
Resource: https://clue.io/

Up-regulated or higher (101):
- CASP7 (caspase 7)
- DACH1 (dachshund family transcription factor 1)
- PRUNE1 (prune exopolyphosphatase 1)
- EGFR (epidermal growth factor receptor)
- FOSL2 (FOS like 2, AP-1 transcription factor subunit)
- TPD52L1 (TPD52 like 1)
- MYLIP (myosin regulatory light chain interacting protein)
- CRABP1 (cellular retinoic acid binding protein 1)
- AKR1C1 (aldo-keto reductase family 1 member C1)
- P4HA1 (prolyl 4-hydroxylase subunit alpha 1)
- CDH17 (cadherin 17)
- LANCL2 (LanC like glutathione S-transferase 2)
- SERPINH1 (serpin family H member 1)
- MAP7 (microtubule associated protein 7)
- COLEC12 (collectin subfamily member 12)
- DYRK3 (dual specificity tyrosine phosphorylation regulated kinase 3)
- DNAJC12 (DnaJ heat shock protein family (Hsp40) member C12)
- TTC39A (tetratricopeptide repeat domain 39A)
- PDZK1 (PDZ domain containing 1)
- MAF (MAF bZIP transcription factor)
- RARRES1 (retinoic acid receptor responder 1)
- AKAP8L (A-kinase anchoring protein 8 like)
- TENT5A (terminal nucleotidyltransferase 5A)
- VAV3 (vav guanine nucleotide exchange factor 3)
- FZD7 (frizzled class receptor 7)
- QPRT (quinolinate phosphoribosyltransferase)
- ABHD4 (abhydrolase domain containing 4, N-acyl phospholipase B)
- ME1 (malic enzyme 1)
- LRRC8D (leucine rich repeat containing 8 VRAC subunit D)
- ACKR3 (atypical chemokine receptor 3)
- BBX (BBX high mobility group box domain containing)
- ABAT (4-aminobutyrate aminotransferase)
- CYFIP2 (cytoplasmic FMR1 interacting protein 2)
- TIMP3 (TIMP metallopeptidase inhibitor 3)
- EGFL6 (EGF like domain multiple 6)
- SELENOP (selenoprotein P)
- ADD3 (adducin 3)
- NFIL3 (nuclear factor, interleukin 3 regulated)
- TRIM38 (tripartite motif containing 38)
- MLLT3 (MLLT3 super elongation complex subunit)
- ATP2C1 (ATPase secretory pathway Ca2+ transporting 1)
- TFF1 (trefoil factor 1)
- HOXA5 (homeobox A5)
- P4HA2 (prolyl 4-hydroxylase subunit alpha 2)
- PIK3R3 (phosphoinositide-3-kinase regulatory subunit 3)
- CCNG1 (cyclin G1)
- CLIC5 (CLIC family member 5)
- RRBP1 (ribosome binding protein 1)
- GLUL (glutamate-ammonia ligase)
- SNHG32 (small nucleolar RNA host gene 32)
- AOC1 (amine oxidase copper containing 1)
- NRIP1 (nuclear receptor interacting protein 1)
- GSN (gelsolin)
- HMOX1 (heme oxygenase 1)
- DDC (dopa decarboxylase)
- CES1 (carboxylesterase 1)
- EIF4B (eukaryotic translation initiation factor 4B)
- ALDOC (aldolase, fructose-bisphosphate C)
- GDPD5 (glycerophosphodiester phosphodiesterase domain containing 5)
- MYO6 (myosin VI)
- CAT (catalase)
- GOLGB1 (golgin B1)
- DUSP14 (dual specificity phosphatase 14)
- GUCY1A1 (guanylate cyclase 1 soluble subunit alpha 1)
- GABARAPL1 (GABA type A receptor associated protein like 1)
- CGA (glycoprotein hormones, alpha polypeptide)
- AKR1C2 (aldo-keto reductase family 1 member C2)
- PDCD4 (programmed cell death 4)
- MYH10 (myosin heavy chain 10)
- PERP (p53 apoptosis effector related to PMP22)
- YPEL5 (yippee like 5)
- SLC11A2 (solute carrier family 11 member 2)
- PHACTR2 (phosphatase and actin regulator 2)
- HSPA1A (heat shock protein family A (Hsp70) member 1A)
- SEMA6A (semaphorin 6A)
- HSPH1 (heat shock protein family H (Hsp110) member 1)
- CFB (complement factor B)
- POR (cytochrome p450 oxidoreductase)
- DAB2 (DAB adaptor protein 2)
- RPL31 (ribosomal protein L31)
- UBR2 (ubiquitin protein ligase E3 component n-recognin 2)
- TNPO1 (transportin 1)
- BCAM (basal cell adhesion molecule (Lutheran blood group))
- AKAP9 (A-kinase anchoring protein 9)
- MFAP5 (microfibril associated protein 5)
- PGAP1 (post-GPI attachment to proteins inositol deacylase 1)
- ASS1 (argininosuccinate synthase 1)
- PIK3C2B (phosphatidylinositol-4-phosphate 3-kinase catalytic subunit type 2 beta)
- FXR1 (FMR1 autosomal homolog 1)
- TBC1D4 (TBC1 domain family member 4)
- RBKS (ribokinase)
- SULT1A1 (sulfotransferase family 1A member 1)
- STK26 (serine/threonine kinase 26)
- USH1C (USH1 protein network component harmonin)
- MXI1 (MAX interactor 1, dimerization protein)
- KLHL24 (kelch like family member 24)
- OSBPL9 (oxysterol binding protein like 9)
- DDX17 (DEAD-box helicase 17)
- MUC13 (mucin 13, cell surface associated)
- CREM (cAMP responsive element modulator)
- HSPA6 (heat shock protein family A (Hsp70) member 6)

Down-regulated or lower (116):
- ACTN1 (actinin alpha 1)
- AKAP12 (A-kinase anchoring protein 12)
- ALOX5 (arachidonate 5-lipoxygenase)
- ASRGL1 (asparaginase and isoaspartyl peptidase 1)
- AURKB (aurora kinase B)
- AXL (AXL receptor tyrosine kinase)
- BAMBI (BMP and activin membrane bound inhibitor)
- BHLHE40 (basic helix-loop-helix family member e40)
- BRCA1 (BRCA1 DNA repair associated)
- CCDC85B (coiled-coil domain containing 85B)
- CCK (cholecystokinin)
- CCNA2 (cyclin A2)
- CDC6 (cell division cycle 6)
- CDH11 (cadherin 11)
- CDK2 (cyclin dependent kinase 2)
- CDKN3 (cyclin dependent kinase inhibitor 3)
- CENPU (centromere protein U)
- CHI3L1 (chitinase 3 like 1)
- CHL1 (cell adhesion molecule L1 like)
- CHMP4A (charged multivesicular body protein 4A)
- CKLF (chemokine like factor)
- CNN3 (calponin 3)
- CRIP1 (cysteine rich protein 1)
- CRYBG1 (crystallin beta-gamma domain containing 1)
- CSTA (cystatin A)
- CTNNAL1 (catenin alpha like 1)
- DDX10 (DEAD-box helicase 10)
- DHRS2 (dehydrogenase/reductase 2)
- DKK1 (dickkopf Wnt signaling pathway inhibitor 1)
- DUSP4 (dual specificity phosphatase 4)
- DUSP6 (dual specificity phosphatase 6)
- EIF1AX (eukaryotic translation initiation factor 1A X-linked)
- EIF5 (eukaryotic translation initiation factor 5)
- EIF5A (eukaryotic translation initiation factor 5A)
- ETV1 (ETS variant transcription factor 1)
- ETV5 (ETS variant transcription factor 5)
- FABP7 (fatty acid binding protein 7)
- FEN1 (flap structure-specific endonuclease 1)
- FHL1 (four and a half LIM domains 1)
- FOSL1 (FOS like 1, AP-1 transcription factor subunit)
- GATM (glycine amidinotransferase)
- GINS2 (GINS complex subunit 2)
- GNAS (GNAS complex locus)
- GNG11 (G protein subunit gamma 11)
- GREM1 (gremlin 1, DAN family BMP antagonist)
- H1-0 (H1.0 linker histone)
- HNMT (histamine N-methyltransferase)
- HOPX (HOP homeobox)
- IARS2 (isoleucyl-tRNA synthetase 2, mitochondrial)
- ID1 (inhibitor of DNA binding 1)
- ID3 (inhibitor of DNA binding 3)
- IER3 (immediate early response 3)
- IGFBP5 (insulin like growth factor binding protein 5)
- KMO (kynurenine 3-monooxygenase)
- LYSET (lysosomal enzyme trafficking factor)
- LYST (lysosomal trafficking regulator)
- MCM10 (minichromosome maintenance 10 replication initiation factor)
- MCM3 (minichromosome maintenance complex component 3)
- MCM4 (minichromosome maintenance complex component 4)
- MCM5 (minichromosome maintenance complex component 5)
- MCUB (mitochondrial calcium uniporter dominant negative subunit beta)
- MMD (monocyte to macrophage differentiation associated)
- MMP11 (matrix metallopeptidase 11)
- MMP9 (matrix metallopeptidase 9)
- MSX1 (msh homeobox 1)
- MYBL2 (MYB proto-oncogene like 2)
- NDP (norrin cystine knot growth factor NDP)
- NPY (neuropeptide Y)
- NRGN (neurogranin)
- NT5E (5'-nucleotidase ecto)
- OIP5 (Opa interacting protein 5)
- PDE4B (phosphodiesterase 4B)
- PDGFRA (platelet derived growth factor receptor alpha)
- PHLDA1 (pleckstrin homology like domain family A member 1)
- PHLDA2 (pleckstrin homology like domain family A member 2)
- POLD4 (DNA polymerase delta 4, accessory subunit)
- POLE2 (DNA polymerase epsilon 2, accessory subunit)
- PPP1R14B (protein phosphatase 1 regulatory inhibitor subunit 14B)
- PRIM1 (DNA primase subunit 1)
- PRKCA (protein kinase C alpha)
- PRSS3 (serine protease 3)
- PTGS2 (prostaglandin-endoperoxide synthase 2)
- PTPN12 (protein tyrosine phosphatase non-receptor type 12)
- PTPRE (protein tyrosine phosphatase receptor type E)
- PXMP2 (peroxisomal membrane protein 2)
- RAD51 (RAD51 recombinase)
- RANBP1 (RAN binding protein 1)
- RFC4 (replication factor C subunit 4)
- RFTN1 (raftlin, lipid raft linker 1)
- RRM2 (ribonucleotide reductase regulatory subunit M2)
- SDF2L1 (stromal cell derived factor 2 like 1)
- SERPINF1 (serpin family F member 1)
- SHCBP1 (SHC binding and spindle associated 1)
- SLC47A1 (solute carrier family 47 member 1)
- SOX9 (SRY-box transcription factor 9)
- SPARCL1 (SPARC like 1)
- SPRED2 (sprouty related EVH1 domain containing 2)
- SPRY2 (sprouty RTK signaling antagonist 2)
- SPRY4 (sprouty RTK signaling antagonist 4)
- TCL1A (TCL1 family AKT coactivator A)
- TFPI2 (tissue factor pathway inhibitor 2)
- TIPIN (TIMELESS interacting protein)
- TLE1 (TLE family member 1, transcriptional corepressor)
- TMEM223 (transmembrane protein 223)
- TMX1 (thioredoxin related transmembrane protein 1)
- TNC (tenascin C)
- TRAPPC4 (trafficking protein particle complex subunit 4)
- TRIB3 (tribbles pseudokinase 3)
- TSPAN8 (tetraspanin 8)
- UBE2E3 (ubiquitin conjugating enzyme E2 E3)
- UBR7 (ubiquitin protein ligase E3 component n-recognin 7)
- UPP1 (uridine phosphorylase 1)
- WNT5A (Wnt family member 5A)
- YWHAB (tyrosine 3-monooxygenase/tryptophan 5-monooxygenase activation protein beta)
- YWHAH (tyrosine 3-monooxygenase/tryptophan 5-monooxygenase activation protein eta)
- ZWINT (ZW10 interacting kinetochore protein)
